CPC005 A549 24H-pepstatin a-10.0
Homo sapiens, Enrichr library LINCS L1000 Chem Pert

Set type: genes differentially expressed after treatment with a drug or compound
Resource: https://clue.io/

Up-regulated or higher (57):
- SFRP1 (secreted frizzled related protein 1)
- HAVCR1 (hepatitis A virus cellular receptor 1)
- SOS2 (SOS Ras/Rho guanine nucleotide exchange factor 2)
- KIAA0319L (KIAA0319 like)
- CXCR5 (C-X-C motif chemokine receptor 5)
- KDM5B (lysine demethylase 5B)
- CYP2E1 (cytochrome P450 family 2 subfamily E member 1)
- PLPBP (pyridoxal phosphate binding protein)
- ANAPC5 (anaphase promoting complex subunit 5)
- SNX11 (sorting nexin 11)
- CNDP2 (carnosine dipeptidase 2)
- CRELD2 (CRELD disulfide isomerase 2)
- IGHMBP2 (immunoglobulin mu DNA binding protein 2)
- PRPF4 (pre-mRNA splicing tri-snRNP complex factor PRPF4)
- PSMD10 (proteasome 26S subunit, non-ATPase 10)
- KPNB1 (karyopherin subunit beta 1)
- TOMM34 (translocase of outer mitochondrial membrane 34)
- CPSF7 (cleavage and polyadenylation specific factor 7)
- ASB4 (ankyrin repeat and SOCS box containing 4)
- IL16 (interleukin 16)
- FGFR4 (fibroblast growth factor receptor 4)
- TIMP3 (TIMP metallopeptidase inhibitor 3)
- ACHE (acetylcholinesterase (Yt blood group))
- FBXO7 (F-box protein 7)
- XPNPEP1 (X-prolyl aminopeptidase 1)
- LAMA5 (laminin subunit alpha 5)
- API5 (apoptosis inhibitor 5)
- XK (X-linked Kx blood group antigen, Kell and VPS13A binding protein)
- NUDT9 (nudix hydrolase 9)
- KNG1 (kininogen 1)
- MEAK7 (MTOR associated protein MEAK7)
- SPR (sepiapterin reductase)
- CACNA1G (calcium voltage-gated channel subunit alpha1 G)
- POU4F2 (POU class 4 homeobox 2)
- IQSEC3 (IQ motif and Sec7 domain ArfGEF 3)
- DICER1 (dicer 1, ribonuclease III)
- DUSP7 (dual specificity phosphatase 7)
- MPP3 (MAGUK p55 scaffold protein 3)
- DTNA (dystrobrevin alpha)
- TXNRD1 (thioredoxin reductase 1)
- GCLC (glutamate-cysteine ligase catalytic subunit)
- KCNJ5 (potassium inwardly rectifying channel subfamily J member 5)
- TBC1D1 (TBC1 domain family member 1)
- CACNA1H (calcium voltage-gated channel subunit alpha1 H)
- OSBPL7 (oxysterol binding protein like 7)
- ATP6V0A1 (ATPase H+ transporting V0 subunit a1)
- LGALS8 (galectin 8)
- ECPAS (Ecm29 proteasome adaptor and scaffold)
- NHLRC2 (NHL repeat containing 2)
- DSN1 (DSN1 component of MIS12 kinetochore complex)
- ITIH4 (inter-alpha-trypsin inhibitor heavy chain 4)
- DNMT1 (DNA methyltransferase 1)
- RPAIN (RPA interacting protein)
- HIPK3 (homeodomain interacting protein kinase 3)
- MAGI1 (membrane associated guanylate kinase, WW and PDZ domain containing 1)
- NPRL3 (NPR3 like, GATOR1 complex subunit)
- LRPAP1 (LDL receptor related protein associated protein 1)

Down-regulated or lower (47):
- AFF1 (ALF transcription elongation factor 1)
- ARL4C (ARF like GTPase 4C)
- ATF4 (activating transcription factor 4)
- ATP6V1E1 (ATPase H+ transporting V1 subunit E1)
- BCL7A (BAF chromatin remodeling complex subunit BCL7A)
- BCR (BCR activator of RhoGEF and GTPase)
- C10orf95 (chromosome 10 open reading frame 95)
- C2 (complement C2)
- CACNA1I (calcium voltage-gated channel subunit alpha1 I)
- CALCB (calcitonin related polypeptide beta)
- CAP2 (cyclase associated actin cytoskeleton regulatory protein 2)
- CEP83 (centrosomal protein 83)
- CES2 (carboxylesterase 2)
- CLDN14 (claudin 14)
- CLDN7 (claudin 7)
- COCH (cochlin)
- CTBP2 (C-terminal binding protein 2)
- CYB5B (cytochrome b5 type B)
- DDX19A (DEAD-box helicase 19A)
- DHRS2 (dehydrogenase/reductase 2)
- DICER1 (dicer 1, ribonuclease III)
- DPF2 (double PHD fingers 2)
- DRD1 (dopamine receptor D1)
- EGR4 (early growth response 4)
- EIF1AX (eukaryotic translation initiation factor 1A X-linked)
- ERN1 (endoplasmic reticulum to nucleus signaling 1)
- FAM117A (family with sequence similarity 117 member A)
- GAPDH (glyceraldehyde-3-phosphate dehydrogenase)
- GFAP (glial fibrillary acidic protein)
- GH1 (growth hormone 1)
- HLF (HLF transcription factor, PAR bZIP family member)
- HLTF (helicase like transcription factor)
- HOXB8 (homeobox B8)
- HS2ST1 (heparan sulfate 2-O-sulfotransferase 1)
- IL17RC (interleukin 17 receptor C)
- KDM3A (lysine demethylase 3A)
- MAST2 (microtubule associated serine/threonine kinase 2)
- NXT1 (nuclear transport factor 2 like export factor 1)
- PCK2 (phosphoenolpyruvate carboxykinase 2, mitochondrial)
- PRB1 (proline rich protein BstNI subfamily 1)
- RBCK1 (RANBP2-type and C3HC4-type zinc finger containing 1)
- SIRAL2 (SIR2 antiphage like 2)
- SLC5A6 (solute carrier family 5 member 6)
- VGLL4 (vestigial like family member 4)
- ZSCAN2 (zinc finger and SCAN domain containing 2)
- ZSCAN5A (zinc finger and SCAN domain containing 5A)
- ZSWIM1 (zinc finger SWIM-type containing 1)
